Splitomycin
Homo sapiens, Enrichr library LINCS L1000 Chem Pert Consensus Sigs

Set type: genes differentially expressed after treatment with a drug or compound
Resource: https://maayanlab.cloud/sigcom-lincs/#/Download

Up-regulated or higher (246):
ACOT9, ADAM12, ADH1C, AHNAK2, ALCAM, ALDH3B2, ANPEP, APOLD1, ASAP1, ASXL2, BAD, BCAS1, BEX1, BRCA1, BRINP3, C2CD5, CAMKK2, CAPN6, CARTPT, CAVIN3, CBR3, CCDC92, CD36, CD40, CDCA4,
CDH2, CDKN2C, CHEK1, CHEK2, CHGB, CLEC2B, COX5A, CPA3, CPD, CPS1, CRABP1, CREB5, CTSC, CX3CL1, CXCL14, CYBA, CYP24A1, CYP3A5, DCX, DDX42, DHRS2, DZIP1, E2F2, EDN3, EEF1A2,
EFHD2, EIF1AX, EIF5, ELF5, ENOPH1, EXT1, FABP5, FBN2, FGFR1, FGFR2, FGFR3, FOXE1, FRMD4A, FSD1, FTO, GABRP, GAD1, GALNT6, GATM, GINS2, GINS4, GK, GOLGA8H, GOLT1B, GPNMB,
GPX4, GRB14, HAUS7, HELLS, HIP1R, HLF, HNRNPDL, HPGD, HPRT1, HSPB8, IFNAR2, IFRD2, IFT27, IFT81, IGFBP4, IL1R1, IRAK3, IRS1, IRX5, ISOC1, JCHAIN, JPT1, JUND, KCNG1, KCNJ15,
KCNJ16, KDM3A, KLF13, KLHL9, KRT7, KRT8, KRT81, LSM5, LYPLA1, MARCKSL1, MCL1, MCM4, MDFIC, MDK, MGAM, MID1, MINK1, MME, MT1E, MT1F, MT1G, MT1H, MT1HL1, MT1M, MT1X,
MT2A, MTF2, MUC16, MUC5AC, MUC5B, MX2, MXRA5, MYBL1, MYL9, NEBL, NETO2, NFIB, NNMT, NOTCH1, NPTX2, NR1D2, NRIP3, NTRK2, OAT, OXTR, P4HTM, PAF1, PAK1, PBLD, PCLO,
PCM1, PDGFA, PDK4, PDLIM1, PGLS, PLAAT1, PLAGL1, PLIN2, PLK1, PLP1, PLPP3, POGLUT2, POLE2, PON2, POU2AF1, PPARG, PPIF, PRDX4, PRPS2, PSMB4, PSMB8, PSMC3IP, PTPRC, PTPRN2, PUDP,
PVALB, RAB11FIP1, RBFA, RECQL, REG3A, RIMS2, RNF139, ROBO1, RPIA, RPS4Y1, RRAGD, RUVBL1, SCAND1, SCG3, SDC1, SDC4, SEZ6L2, SFRP1, SFTPA2, SFTPB, SGCE, SGK1, SHC1, SHCBP1, SIRPA,
SLC30A1, SLC34A2, SLC47A1, SLC5A6, SLITRK5, SNAP25, SNX7, SPAG16, SPINK1, SPOCK1, SRC, SRRD, STXBP2, STXBP6, SUV39H1, SYBU, SYNM, TACC2, TAX1BP3, TCIM, TCN1, TESC, TF, TFAP2C, TFDP1,
TFF3, TFPI2, TIAM1, TOB1, TPBG, TSHR, TSPAN5, UBA1, UBE3B, UCP2, UGT2B28, UPK1B, UPP1, VDAC1, VEGFD, WASHC4, WIPI1, YTHDF1, ZBTB20, ZC2HC1A, ZMIZ1

Down-regulated or lower (246):
ABCC4, ACSL1, ACSM3, ADAMTS1, ADGRE5, ADGRG6, ADH1B, AGT, AHSG, AK1, ALOX5AP, AMIGO2, APOA2, APOBEC3G, ARL6IP5, ASPN, ASS1, ATP11B, ATP2C1, AUTS2, BASP1, BCL11B, BCL2L2, BLVRB, BTN3A1,
BTN3A3, C1QTNF3, C1R, CARMIL1, CCL4, CCN5, CCNB1IP1, CCR7, CD14, CD2, CD200, CD69, CD8A, CD9, CDH1, CELSR1, CEMIP, CEP70, CHAC1, CITED2, CKB, CLDN4, CLDN7, CLEC11A, CLIC4,
COL1A1, COL1A2, COL5A2, COL6A3, COLEC12, CP, CREG1, CRISP3, CX3CR1, CXCL10, CXCL3, CXCR4, CYB5R1, DCN, DDAH1, DDIT4, DEGS1, DHCR24, DHRS7, DNAJA3, DSP, DYNLT3, EFNB2, ENO2, EPCAM,
EPYC, ERBB4, FAM171A1, FBXO28, FGL2, FILIP1L, FMOD, FN1, FNBP1, FOLR1, FOS, FOSB, FOXO3, FTH1, FUS, GALNT3, GALNT7, GATA3, GDF15, GLDC, GPATCH8, GPC3, GPX3, GREB1, HACD1,
HBB, HBD, HEPH, HLA-DRB1, HMOX1, HOXB13, HSD17B11, ID2, ID4, IFITM1, IGFBP2, IGFBP5, IKZF1, IL1RN, INHBA, IRS2, ITM2A, JAG1, JMJD6, KDM5B, KDM5D, KIF5C, KLK10, KLK2, KLK3,
KLK6, KLRK1, KRT19, LAMA3, LAPTM4B, LEF1, LIMCH1, LITAF, LRRC15, LTF, LUM, MAOB, MECOM, METRN, MFAP5, MGP, MLLT11, MNDA, MPHOSPH8, MYB, MYO6, NPY, NR1H2, NRGN, NRN1,
NTAN1, NVL, ODC1, OSBPL10, P3H2, PACSIN2, PCCA, PDIA3, PDLIM3, PFKM, PGD, PI3, PITX1, PLA2G2A, PLK2, PMP22, POSTN, PPBP, PRCP, PRF1, PRKAR2B, PRKD1, PRUNE1, PRUNE2, PTGS2,
PTK2, PTTG1IP, RAD23B, RALBP1, RBM47, RBP4, RDH11, RERE, RHOBTB3, RHOH, RIOK3, ROGDI, ROR1, RTN1, S100A14, S100A7, S100A8, S100A9, SC5D, SCNN1A, SELENBP1, SERPINE2, SERPINF1, SERPING1, SFRP4,
SH3BP4, SHTN1, SLC1A3, SLC2A1, SLC37A4, SLC39A6, SLPI, SORBS1, SOX11, SPARCL1, SPINT2, SPON1, SPP1, STAM, STK26, STON1, SULF1, TARBP1, TARP, TCAF1, TCTA, THBS2, TIMP3, TJP1, TLK2,
TLR4, TMEM158, TMOD1, TMPRSS2, TNFAIP3, TNFSF10, TNFSF4, TPD52L1, TPM4, TRIB2, TSPAN6, TSPAN8, UCHL1, VCAM1, VEGFA, VSNL1, WFDC2, WT1, YES1, ZDHHC4, ZNF395
